Set: Tofacitinib (citrate)_SNU-1
Species: Homo sapiens
Database: Harmonizome dataset Tahoe Therapeutics Tahoe 100M Perturbation Atlas
Description: Tofacitinib (citrate) perturbation in SNU-1 cell line (Tahoe Therapeutics)
Set type: drug perturbation
Association: gene-drug perturbation associations by differential expression of gene following drug perturbation
Measurement: gene expression by RNA-seq

Increased expression (100):
BMP10, ADAM10, EML4, HSP90AB1, ENO1, VCL, GBE1, MINDY2, ANKRD36B, GLI3, EEF2, RHOA, AHNAK, TPM4, UNC13A, EEF1A1, PPP3CA, AMOTL2, BNIP3, MYO5C, GLI2, NPAS2, EPS8, KAT6A, MKI67,
RLF, LOXL3, MYH9, TMSB4X, ZEB1, PHACTR2, ZNF438, HSPA8, B3GALT1, RPS18, MACF1, MLLT10, SPRY2, MTCL2, DHX9, RBPJ, WWOX, GALNT5, HNRNPU, KIF5B, HNRNPA1, MACROD2, PPP1R15A, HDGF, TRIO,
HIF1A, RERE, MYCBP2, CSNK1D, ITGB1, JUN, ITGA10, XKR6, VPS26A, PDCD6IP, PAICS, APP, RPS3A, PRKRIP1, KPNB1, ANP32A, CEP112, MICAL2, CENPF, TRIOBP, NAT10, UBA2, GSE1, MATR3, RTN4,
UCK2, EIF4B, RBFOX1, BCL2L1, ALDH3A2, ESYT2, SRSF4, YTHDC1, CNTLN, GANAB, TNPO3, RBBP7, SFPQ, FOXN2, POFUT4, NAV2, DUSP6, RIOK3, ASAP1, DDI2, SMARCA4, ZNF462, CTDSPL2, TBCD, RSL1D1

Decreased expression (100):
GAPDH, HSPA5, PTMA, HSP90B1, SCD, RBMS3, PDE4D, FLNB, RBM39, TPT1, S100A6, CRIM1, GARS1, PDE4B, CPED1, TXNRD1, RPL23, DSCAM, ACTG1, SLC7A1, TTC3, ANK2, RPL35A, SLC38A2, FNDC3B,
RPS19, GOLGA4, EGFR, RPL37A, RPL12, ZCCHC7, RPL19, SLC7A11, RPL34, RPS8, RPS21, FTL, RRBP1, NFE2L2, EIF1, RPLP2, ECT2, TMEM65, PICALM, IARS1, ZNF608, TBC1D22A, IFI16, THOC2, PNISR,
TGFBR3, TNRC6B, HSPA9, TMSB10, CCND1, MTHFD1L, RPL32, RPL18, PTEN, MEIS2, PFN1, RPS24, LDHA, NEMF, ELOVL5, RPLP1, RPS23, SEC63, NPM1, P4HB, ASPH, LRPPRC, CLINT1, TAF1D, CLIP1,
TJP1, COG5, RPL36, ZFAND3, RB1CC1, GOLGB1, TNFRSF10B, IMMP2L, CALR, TSC22D1, EPRS1, TRIM24, EIF2S2, FNIP1, RHBDD1, COPA, AKAP9, NF1, USP9X, BACH2, ASNS, RPS11, BTBD9, UBR4, SEC31A
